LJP006 HT29 24H-THZ-2-98-01-10
Homo sapiens, Enrichr library LINCS L1000 Chem Pert

Set type: genes differentially expressed after treatment with a drug or compound
Resource: https://clue.io/

Up-regulated or higher (31):
AOPEP, CCNE2, CD24, CD52, CRISP3, DSP, EDNRA, FARP1, FGF13, FRZB, FST, GAB2, GLUL, GRB10, H2BC12, IFRD1, IGFBP5, LYPD1, MAP1B, MICAL2, NR3C1, PHLDA1, PITX1, REG3A, SIRT3,
SLC1A4, SLC2A3, SPOCK2, TBX2, TIMP3, TREM1

Down-regulated or lower (39):
- AOX1 (aldehyde oxidase 1)
- APOL1 (apolipoprotein L1)
- BASP1 (brain abundant membrane attached signal protein 1)
- CAMK2N1 (calcium/calmodulin dependent protein kinase II inhibitor 1)
- CPM (carboxypeptidase M)
- CYRIA (CYFIP related Rac1 interactor A)
- DDX3Y (DEAD-box helicase 3 Y-linked)
- DEFB1 (defensin beta 1)
- DNM1L (dynamin 1L)
- FABP4 (fatty acid binding protein 4)
- FCGBP (Fc gamma binding protein)
- GAS1 (growth arrest specific 1)
- GATM (glycine amidinotransferase)
- H2BC8 (H2B clustered histone 8)
- HBB (hemoglobin subunit beta)
- HSPA2 (heat shock protein family A (Hsp70) member 2)
- HSPB8 (heat shock protein family B (small) member 8)
- KDM5D (lysine demethylase 5D)
- KLK11 (kallikrein related peptidase 11)
- KRT23 (keratin 23)
- LAMC1 (laminin subunit gamma 1)
- LOXL1 (lysyl oxidase like 1)
- MBNL2 (muscleblind like splicing regulator 2)
- NBL1 (NBL1, DAN family BMP antagonist)
- NT5DC2 (5'-nucleotidase domain containing 2)
- NT5E (5'-nucleotidase ecto)
- PDE4B (phosphodiesterase 4B)
- PRAME (PRAME nuclear receptor transcriptional regulator)
- PRKAR2B (protein kinase cAMP-dependent type II regulatory subunit beta)
- PROM1 (prominin 1)
- RNASE1 (ribonuclease A family member 1, pancreatic)
- RPS4Y1 (ribosomal protein S4 Y-linked 1)
- S100A8 (S100 calcium binding protein A8)
- SCGB1D2 (secretoglobin family 1D member 2)
- SCGB2A1 (secretoglobin family 2A member 1)
- SLC16A3 (solute carrier family 16 member 3)
- TCF4 (transcription factor 4)
- TMEM45A (transmembrane protein 45A)
- TXNIP (thioredoxin interacting protein)
